Set: BRD-K66735566
Species: Homo sapiens
Database: Harmonizome dataset LINCS L1000 CMAP Chemical Perturbation Consensus Signatures
Set type: small molecule perturbation
Association: gene-small molecule associations by differential expression of gene following small molecule perturbation
Measurement: gene expression by L1000 assay

Increased expression (173):
UBE2C CYTL1 TRIM13 UBA6 PSMB1 PSMB6 VIM WFDC2 HOXB2 THAP12 OPA1 UXT CXCR4 CCL21 GLOD4 KIT CISD1 RNASE6 RYK ACTR3 SIX1 MRPL48 ASB13 PCOLCE CCL19
FTL PSD3 MYCBP PLAAT4 UGT2B28 ALG8 DUOX1 RRAGB ITGB1 PEX7 NIPSNAP2 PHB1 ADAM28 PRKAG2 ANKRD40 CXCL14 WFDC1 LPAR1 CNN3 ECH1 PIGK MRPL11 USP14 TNC AFF3
FZD10 PDE6B MAD2L1 MET LEPR PHYH RBM7 SLFN12 ADCY9 BPIFA1 GOT2 CYP2A6 PSMB3 CIAO2B ADGRA2 FUZ NRAS AK5 MRPS15 CDC14B ECHDC3 IFIT5 PRCP RCAN2 THNSL2
HCP5 CD48 TWSG1 ABCB11 COX8A CPED1 DCHS2 ACSM5 ABCD3 TNR EIF3I HMGB3 QRSL1 CCDC68 EGFR SKAP1 MAPK13 RBMS3 DCAF10 OGFOD3 RAB27A PEF1 GSR NUDT3 TRMT112
NEK11 HLA-DOB LSM12 IFITM1 APOBEC3G STYXL1 TRH GPD2 CPQ CFB TPD52L1 SPART CFI BRD3OS CD69 PTPRCAP TMEM14A PHC3 SLC25A24 URI1 CD53 PDHB PTPRC MRAP MEAF6
NIPSNAP1 HLA-DRB6 FN3KRP MAGED2 CD22 RBM3 DDX60 PPFIA4 HLA-F-AS1 RANBP1 CST6 CFHR2 MRPL44 MACROD1 AZGP1 SIX2 HAMP MTMR2 CYP1A2 PGLYRP4 PIP ELP3 TM2D1 C8A ABCB4
KAZN PCDH7 CRABP2 PSMB2 BIRC5 WNT16 BCL7B ADCY3 AHR CD84 TSPAN32 GSTO1 ITGB7 PTPN7 MGP F8 SERPINF1 CXCR6 EMID1 CD63 CYBA IFNGR1 KRT33B

Decreased expression (212):
UBAP2 REEP4 PPY ARIH1 POF1B MYO5C YY1AP1 HELLS SPR PNLIP PRKRIP1 CTRL EFNA1 INS CRYBG3 SHCBP1 CELA2A CPA1 LIMK2 DAPK1 SYNE2 PLXNA2 TMEM164 ARHGAP33 BICRA
PAIP2B MKI67 LSM14B SCAMP5 LGR4 CUX1 INKA2 PLIN4 MCOLN1 ITPKA PWWP3A IL9 DDX42 MRTFA MOK CELA3B BRD1 FOXJ3 SERF2 RAB21 ATG2A GATA6 KDM5C UAP1L1 KLK1
IP6K1 TRAIP ATXN7L3B HMGXB3 SERINC5 RAD51 R3HDM2 MAST2 MKNK2 OR11A1 CAB39 UGDH PLA2G1B SEMA6C PIP4K2C TUBBP5 PTPRN SPATA2L ZNF446 GDPD3 AGRN NAA60 POU2F1 STIMATE SRSF6
STRADA KMT2B PLXNB3 APOL5 ZFAND5 ZNF331 TRIM27 FBXL12 MTMR14 CELA2B PIAS4 HIC2 MAPKBP1 KHSRP MTMR9 JTB RPLP1 ADAMTS5 REG1B ING1 FOXJ2 PTPRR PPIP5K1 BRCA1 TAX1BP1
PLA2G7 SNHG14 PICK1 NFRKB APBB3 LPIN1 SMG7 CDC42BPB MORC2 PCDH1 PLEKHM1 RANBP3 MIA3 TREM1 LRCH4 VIL1 ADAR IFFO1 CUZD1 TRIM15 CENPM NRDC SRRT UBE3A FRAT2
CTNND2 PAX6 TBC1D10B MAP2 DHDDS PCBP3 CLC NAPA ENTREP2 TM9SF2 SLC8B1 CIC ERC2 IKBKG NHLH1 CEP63 LINS1 NR4A1 TYRO3 DPF1 ADAM2 SND1 RGS2 BRPF1 SLC24A3
TRPM4 INTS11 USP3 SF3B3 PARP6 UBN1 DUSP8 FAM222B AACS GADD45B WDTC1 MED9 RPRD2 SLC12A2 KRT85 PTGER3 BAHD1 DNTT BMP8A BRCA2 KCNJ6 CRYBG1 POLQ TTLL5 GDPD2
ING2 PIAS1 SNAPC4 LRRC2 NPIPA1 MYO1E TUT7 HOXC6 DGAT1 NR5A1 TTLL12 ZNF444 FAM53C PKD1P1 BORCS6 SNRNP70 HSPBAP1 DCUN1D2 ULK1 NPTN MARCHF8 DNAJB12 CLPS MYO5A ATG9A
CCT8L2 USP9X FANCI ATF4 CNOT4 CLDN6 MAP1S RPL37 REG3A TNFRSF11A GTSE1 PPP1R1A
